# AB-09-NX37_0.01uM

Organism: Homo sapiens
Source: Harmonizome dataset NIBR DRUG-seq U2OS MoA Box Gene Expression Profiles
Set type: drug perturbation
Association: gene-drug perturbation associations by differential expression of gene following drug perturbation
Measurement: gene expression by RNA-seq

Dose=0.01uM, 6-{4-[(2-methoxyethoxy)methyl]phenyl}-5-methyl-3-phenyl-4H,5H-[1,2]oxazolo[4,5-c]pyridin-4-one, Nuclear Receptor Subfamily 4 Group A Member 2 (NR4A2, NURR1) Agonists targeting NR4A2 (Novartis, 9908426)

Increased expression (3):
NDUFA11, APRT, PQBP1

Decreased expression (4):
DYNC1I2, MEN1, TSR2, TAX1BP1

Link: https://pubchem.ncbi.nlm.nih.gov/compound/9908426
